Organism: Homo sapiens
Source: Enrichr library LINCS L1000 Chem Pert
Set type: genes differentially expressed after treatment with a drug or compound
Resource: https://clue.io/

Up-regulated or higher (98):
- AK2 (adenylate kinase 2)
- AKAP8L (A-kinase anchoring protein 8 like)
- AKAP9 (A-kinase anchoring protein 9)
- AKR1B1 (aldo-keto reductase family 1 member B)
- ANGEL2 (angel homolog 2)
- ANXA2P1 (annexin A2 pseudogene 1)
- APEH (acylaminoacyl-peptide hydrolase)
- ARHGAP33 (Rho GTPase activating protein 33)
- ARHGAP35 (Rho GTPase activating protein 35)
- ARHGEF3 (Rho guanine nucleotide exchange factor 3)
- ARL6IP1 (ARL6 interacting reticulophagy regulator 1)
- ASGR2 (asialoglycoprotein receptor 2)
- ASRGL1 (asparaginase and isoaspartyl peptidase 1)
- ATG4B (autophagy related 4B cysteine peptidase)
- ATP1B2 (ATPase Na+/K+ transporting subunit beta 2)
- ATP2B3 (ATPase plasma membrane Ca2+ transporting 3)
- AURKA (aurora kinase A)
- BCLAF1 (BCL2 associated transcription factor 1)
- BLM (BLM RecQ like helicase)
- BRCA2 (BRCA2 DNA repair associated)
- BSPRY (B-box and SPRY domain containing)
- C11orf71 (chromosome 11 open reading frame 71)
- C5 (complement C5)
- CCL25 (C-C motif chemokine ligand 25)
- CD44 (CD44 molecule (IN blood group))
- CDC40 (cell division cycle 40)
- CHAF1B (chromatin assembly factor 1 subunit B)
- CHD8 (chromodomain helicase DNA binding protein 8)
- CHMP1B (charged multivesicular body protein 1B)
- CNPY2 (canopy FGF signaling regulator 2)
- CREM (cAMP responsive element modulator)
- CYLD (CYLD lysine 63 deubiquitinase)
- CYP1A2 (cytochrome P450 family 1 subfamily A member 2)
- DDR1 (discoidin domain receptor tyrosine kinase 1)
- DICER1 (dicer 1, ribonuclease III)
- DLGAP4 (DLG associated protein 4)
- DUSP5 (dual specificity phosphatase 5)
- EN1 (engrailed homeobox 1)
- EPS8 (EGFR pathway substrate 8, signaling adaptor)
- FAM149B1 (family with sequence similarity 149 member B1)
- FASTKD1 (FASTK mitochondrial RNA regulator 1)
- FNBP1 (formin binding protein 1)
- FOXC2 (forkhead box C2)
- GFI1 (growth factor independent 1 transcriptional repressor)
- GLP2R (glucagon like peptide 2 receptor)
- GNAS (GNAS complex locus)
- GPC1 (glypican 1)
- HCG26 (HLA complex group 26)
- HDGFL3 (HDGF like 3)
- HEMK1 (HemK methyltransferase 1, mitochondrial release factors N(5)-glutamine)
- HGD (homogentisate 1,2-dioxygenase)
- HNF4G (hepatocyte nuclear factor 4 gamma)
- HNRNPA3 (heterogeneous nuclear ribonucleoprotein A3)
- HNRNPAB (heterogeneous nuclear ribonucleoprotein A/B)
- HOXA1 (homeobox A1)
- HSP90B1 (heat shock protein 90 beta family member 1)
- HSPH1 (heat shock protein family H (Hsp110) member 1)
- IGFBP1 (insulin like growth factor binding protein 1)
- IGFBP2 (insulin like growth factor binding protein 2)
- IGHM (immunoglobulin heavy constant mu)
- ITGB3 (integrin subunit beta 3)
- ITIH3 (inter-alpha-trypsin inhibitor heavy chain 3)
- JAK1 (Janus kinase 1)
- JAK3 (Janus kinase 3)
- JPT2 (Jupiter microtubule associated homolog 2)
- KIF5C (kinesin family member 5C)
- KIRREL1 (kirre like nephrin family adhesion molecule 1)
- KLHL21 (kelch like family member 21)
- LAP3 (leucine aminopeptidase 3)
- MTCL2 (microtubule crosslinking factor 2)
- MTHFD2 (methylenetetrahydrofolate dehydrogenase (NADP+ dependent) 2, methenyltetrahydrofolate cyclohydrolase)
- NOP16 (NOP16 nucleolar protein)
- NPBWR2 (neuropeptides B and W receptor 2)
- NPTX1 (neuronal pentraxin 1)
- NR2F6 (nuclear receptor subfamily 2 group F member 6)
- NREP (neuronal regeneration related protein)
- OR10H2 (olfactory receptor family 10 subfamily H member 2)
- PHGDH (phosphoglycerate dehydrogenase)
- PKLR (pyruvate kinase L/R)
- PMP22 (peripheral myelin protein 22)
- PMPCA (peptidase, mitochondrial processing subunit alpha)
- PNLIPRP2 (pancreatic lipase related protein 2 (gene/pseudogene))
- PRCP (prolylcarboxypeptidase)
- PRKAG2 (protein kinase AMP-activated non-catalytic subunit gamma 2)
- PTK2B (protein tyrosine kinase 2 beta)
- RARB (retinoic acid receptor beta)
- RHOV (ras homolog family member V)
- RITA1 (RBPJ interacting and tubulin associated 1)
- RNF167 (ring finger protein 167)
- SH3BP5 (SH3 domain binding protein 5)
- SLC27A3 (solute carrier family 27 member 3)
- SOX11 (SRY-box transcription factor 11)
- ST3GAL6 (ST3 beta-galactoside alpha-2,3-sialyltransferase 6)
- SUV39H1 (SUV39H1 histone lysine methyltransferase)
- UBE3B (ubiquitin protein ligase E3B)
- UBQLN2 (ubiquilin 2)
- UTP14A (UTP14A small subunit processome component)
- ZNF586 (zinc finger protein 586)

Down-regulated or lower (96):
- ACO2 (aconitase 2)
- ACTB (actin beta)
- ADRA2B (adrenoceptor alpha 2B)
- ALDH7A1 (aldehyde dehydrogenase 7 family member A1)
- ALPL (alkaline phosphatase, biomineralization associated)
- ANO10 (anoctamin 10)
- APOA1 (apolipoprotein A1)
- APRT (adenine phosphoribosyltransferase)
- ARID1A (AT-rich interaction domain 1A)
- ARID5B (AT-rich interaction domain 5B)
- ATF7IP (activating transcription factor 7 interacting protein)
- ATP2B2 (ATPase plasma membrane Ca2+ transporting 2)
- ATP5F1D (ATP synthase F1 subunit delta)
- BHLHE40 (basic helix-loop-helix family member e40)
- BLNK (B cell linker)
- BZW1 (basic leucine zipper and W2 domains 1)
- CA4 (carbonic anhydrase 4)
- CASP6 (caspase 6)
- CAV1 (caveolin 1)
- CBFA2T2 (CBFA2/RUNX1 partner transcriptional co-repressor 2)
- CCDC33 (coiled-coil domain containing 33)
- CCDC40 (coiled-coil domain 40 molecular ruler complex subunit)
- CCHCR1 (coiled-coil alpha-helical rod protein 1)
- CCNC (cyclin C)
- CDC42BPA (CDC42 binding protein kinase alpha)
- CENPS (centromere protein S)
- CHML (CHM like Rab escort protein)
- CLDN11 (claudin 11)
- CLINT1 (clathrin interactor 1)
- CMKLR1 (chemerin chemokine-like receptor 1)
- CNOT4 (CCR4-NOT transcription complex subunit 4)
- COPB2 (coat protein complex I subunit beta 2)
- COPS7B (COP9 signalosome subunit 7B)
- COPS8 (COP9 signalosome subunit 8)
- COX6A1 (cytochrome c oxidase subunit 6A1)
- COX7A2 (cytochrome c oxidase subunit 7A2)
- CPNE6 (copine 6)
- CSGALNACT2 (chondroitin sulfate N-acetylgalactosaminyltransferase 2)
- CTAG2 (cancer/testis antigen 2)
- CXCR5 (C-X-C motif chemokine receptor 5)
- CYTH1 (cytohesin 1)
- DCP1A (decapping mRNA 1A)
- DCPS (decapping enzyme, scavenger)
- DEGS1 (delta 4-desaturase, sphingolipid 1)
- DEK (DEK proto-oncogene)
- DRD2 (dopamine receptor D2)
- DSP (desmoplakin)
- DTX2 (deltex E3 ubiquitin ligase 2)
- DUSP3 (dual specificity phosphatase 3)
- EHD2 (EH domain containing 2)
- ELK4 (ETS transcription factor ELK4)
- EPAS1 (endothelial PAS domain protein 1)
- EPHA3 (EPH receptor A3)
- ETF1 (eukaryotic translation termination factor 1)
- EYA2 (EYA transcriptional coactivator and phosphatase 2)
- FCER2 (Fc epsilon receptor II)
- FERMT2 (FERM domain containing kindlin 2)
- GAD2 (glutamate decarboxylase 2)
- GPAA1 (glycosylphosphatidylinositol anchor attachment 1)
- GPLD1 (glycosylphosphatidylinositol specific phospholipase D1)
- GRM5 (glutamate metabotropic receptor 5)
- GSTZ1 (glutathione S-transferase zeta 1)
- HESX1 (HESX homeobox 1)
- HTR2C (5-hydroxytryptamine receptor 2C)
- HTR3A (5-hydroxytryptamine receptor 3A)
- HUS1 (HUS1 checkpoint clamp component)
- IARS2 (isoleucyl-tRNA synthetase 2, mitochondrial)
- ID2 (inhibitor of DNA binding 2)
- IL1R1 (interleukin 1 receptor type 1)
- KCNQ3 (potassium voltage-gated channel subfamily Q member 3)
- L1CAM (L1 cell adhesion molecule)
- LDAH (lipid droplet associated hydrolase)
- LSR (lipolysis stimulated lipoprotein receptor)
- MVB12B (multivesicular body subunit 12B)
- NAV2 (neuron navigator 2)
- NRSN2 (neurensin 2)
- NRTN (neurturin)
- OPLAH (5-oxoprolinase, ATP-hydrolysing)
- OXA1L (OXA1L mitochondrial inner membrane insertase)
- PLEKHH3 (pleckstrin homology, MyTH4 and FERM domain containing H3)
- PPP1CA (protein phosphatase 1 catalytic subunit alpha)
- PTPN13 (protein tyrosine phosphatase non-receptor type 13)
- RAB13 (RAB13, member RAS oncogene family)
- SMNDC1 (survival motor neuron domain containing 1)
- SOX4 (SRY-box transcription factor 4)
- SPAG7 (sperm associated antigen 7)
- STAT5B (signal transducer and activator of transcription 5B)
- TAOK2 (TAO kinase 2)
- TMEM97 (transmembrane protein 97)
- TSPAN3 (tetraspanin 3)
- ZNF783 (zinc finger protein 783)
- ZNF787 (zinc finger protein 787)
- ZNF79 (zinc finger protein 79)
- ZNHIT2 (zinc finger HIT-type containing 2)
- ZNHIT3 (zinc finger HIT-type containing 3)
- ZNHIT6 (zinc finger HIT-type containing 6)

Gene set: CPC006 HCC515 6H-auranofin-10.0
